BRD-K37687095_AZD-8330_HS578T_24_h_0.04_um
Homo sapiens, Harmonizome dataset LINCS L1000 CMAP Signatures of Differentially Expressed Genes for Small Molecules

Set type: small molecule perturbation
Association: gene-small molecule associations by differential expression of gene following small molecule perturbation
Measurement: gene expression by L1000 assay

Increased expression (76):
REEP1, SERPINF1, PCP4, TFF3, IRF9, EPHB2, TSC22D3, LCN2, SCD, PRDX2, HP, SELENOP, CDKN1C, GSN, BPHL, BAG2, CADM1, MSRB2, FHL1, IFI27, HMOX1, MFAP5, COL11A1, PLN, ADA,
YPEL5, COL4A5, HLA-DQA1, ZNF91, CFB, EFNA1, CFD, 1060P11.3, RGS16, C1QTNF3, SQLE, SDC2, FABP4, CAP2, VLDLR, CSRP1, NUPR1, TP53I3, FOLR1, DUSP1, PALLD, QPRT, MSMO1, CD58, CYFIP2,
CNN1, ACTC1, SEMA3C, MAPKAPK2, PTN, LYZ, RRAGD, RHOQ, RHOB, SPON2, ATP1B1, S100A8, BAMBI, GMPR, GREM1, H2AC6, TPD52L1, REEP5, MN1, GLS, NDRG1, S100A9, GOLGA8A, SOX4, SLC25A4,
SC5D

Decreased expression (110):
ARHGDIB, ASF1B, BIRC5, BMP2, BRCA1, CAMK2N1, CCNA2, CCNB2, CCND1, CCNF, CDC25A, CDC45, CDC6, CDCA4, CDK1, CDKN2C, CENPU, CEP55, CHEK2, CSE1L, DDX3Y, DHFR, DKK1, DNAJC9, DTL,
DUT, EMP1, EZH2, FABP7, FEN1, FGFR2, FJX1, FOSL1, FOXM1, GABRP, GINS1, GINS2, HJURP, HMGA1, HMGB1, HMGB2, HSPA1A, HSPA8, HSPD1, IL1R2, KIF11, KIF18B, KPNA2, LAMA3, LIG1,
MAFF, MCM10, MCM2, MCM3, MCM4, MCM5, MCM6, MCM7, MKI67, MYC, NASP, NCAPG2, NEMP1, NET1, NETO2, NT5E, PCLAF, PCNA, PHLDA1, PHLDA2, PLK1, PNP, POLE2, PSPH, PTGES3,
PTX3, RBBP8, RFC2, RFC3, RFC5, RNF167, RRM1, RRM2, SIRT3, SLC16A3, SMAGP, SMC4, STMN1, TACC3, TACSTD2, TCN1, THBS1, TLR4, TMPO, TOP2A, TPX2, TRIP13, TRMT5, TSPAN4, TUBB,
TYMS, UBE2C, UBE2S, UBR7, UNG, USP1, WEE1, YBX1, YKT6, ZWINT
